S(-)-Carbidopa-1200 mg/kg in CMC-Rat-Brain-3d
Rattus norvegicus, Enrichr library DrugMatrix

Set type: genes differentially expressed in rat or human cells and tissues after a compound
Resource: https://ntp.niehs.nih.gov/drugmatrix/

Up-regulated or higher (306):
Snx3, Cryzl1, Wdfy1, Ppp1r13b, Pdpk1, Lmo4, Map2k1, Large1, Lrfn4, Usp2, Pgm2l1, Dhrs7, Bmpr2, Mrps16, Rab29, Chst10, Sptbn1, Fhl2, Nedd8, Mrps12, Celsr2, Mlip, Arhgef3, Iqsec2, Sptbn2,
Calm2, C1qbp, RGD1563521, Guk1, Naaa, Cnpy3, Xpo7, Pcsk1n, Gpr88, Bsg, Ndufaf8, Pde2a, Bhlhe41, Kctd1, Zmat2, Rgs4, Syt4, Gpatch8, Klf9, Pkig, Marchf6, Plcb1, Hrh3, Pip5k1c, Cdk5,
Tram1, Rgs12, Dusp14, Apeh, Cbx6, Fn3k, Cort, Grm3, Wdr37, Atp5mc2, Gapvd1, Ddx6, Mrpl17, Lrrc4c, Ttc19, Gpcpd1, Faim2, Scn3b, Gdf1, Tspyl4, Itpa, Ndufb11, Matk, Kcnb1, Klf7,
Lage3, Brd2, Micos10, Rap1gap, Dlgap4, Akr1a1, Camk2b, Hopx, Cuta, Psma6, Dkk3, Egr4, Rgs2, Ssna1, Cs, Gng3, Map1a, Ppp1r1b, Ramp1, Ptprn2, Agrn, Eif2s2, Rapgef5, Rps15, Plpp3,
Prkcz, Ttyh3, Cacnb3, Arf5, Tmem50a, Abi1, Rheb, R3hdm2, Camk1, Pianp, Astn1, Ctxn1, Cox14, Med25, Pde10a, Nrsn1, Sh3bgrl3, Prpsap2, Naa60, Mkrn1, Purg, Samd9, Ttc28, Blzf1, Lamtor1,
Cabp1, Fam98b, Plpp6, Popdc2, Atp6v1c1, Mat2b, Ly6h, Gsk3b, Cplx2, Vps29, Ptprj, Cx3cl1, Hsbp1, Cavin3, Penk, Synj2, Rnf7, Cdc42, Strn4, Cdc42bpb, Bcap31, Tac1, Camk2n1, Fkbp1a, Abcb10,
Ccn3, Fam107a, Baiap2, Elavl3, Lin7b, Ppp1r9b, Swi5, Gap43, Mt3, Dynll1, Atp6ap2, Aasdhppt, C1qtnf4, Dusp3, Zfp462, Sv2b, Ar, Ppa1, Sub1, Ldhal1, Psmb10, Mast3, Ube2b, Hprt1, Cacna2d1,
Rtn1, Fam89b, Enc1, Btbd10, Klhl42, Stt3b, Ap2m1, Cisd2, Usp20, Tmem38a, Crym, Ldha, Utp3, Selenow, Pklr, Psmb7, Trappc2l, Armc10, Oxsr1, Hcfc1r1, Fgfr2, Gstp1, Pias1, Pfdn1, Elfn2,
Maf1, Ppp2r1b, Tmem200c, Ibsp, Eif2s1, Clns1a, Stmn3, Araf, Cdh13, RT1-DMa, Tmem59l, Mtmr9, Ppp2r5c, Usp5, Pgm2, Plekhg5, Atp5mc3, Cbln2, Bri3, Taf5l1, Chd3, Eml2, Nell2, Kdm5b, Slc32a1,
Kcnk2, Tmem256, Pi4ka, Scd2, Psmd3, Npy, Rpl12, Ethe1, Echdc2, Rps19, Ndufa5, Kifbp, Kgd4, Ecpas, Syt5, Mapk11, Scg5, Dpm2, Ppp3r1, R3hdm1, Man1c1, Sst, Pde6d, Camk2g, Atrx,
Cggbp1, Cbfb, Syt17, Kifap3, Dyrk2, Alcam, Rps10, Kmt2e, Elmod1, Negr1, Hpca, Bsn, Rtn2, Marcksl1, Limk1, Gbe1, C1qa, Sytl2, Wdr1, Naxe, Ppp3ca, Mdh1, Acta1, Abhd6, Tmed9,
Phyhip, Ndufb8, Atp2b1, Gria2, Syngr3, Mal2, Mrps24, Cops9, Tmem97, Tm9sf2, Zbtb7a, Rasl10a, Cacna2d3, Ypel3, Gnao1, Pdp1, Gda, Tcf4, Plk2, RGD1561181, Camk2a, Srrm2, Aldh18a1, Ddx24, Vps18,
Ly86, Vmp1, Zp3, Rab3a, Atrnl1, Btbd8

Down-regulated or lower (294):
Stx1b, Itga7, Ndfip1, Hspa5, Apod, Fat1, Igfbp2, Rnf10, Rpl39, Nrep, Dync1li2, Gdi2, Psmb4, Rpl35a, Eef1b2, Src, Grin2c, Aifm3, Tmed2, Selenop, Mtus1, Sorbs1, Sec11c, Gga3, Arl6ip5,
Tacr1, Rpsa, Rps8, Amfr, Atp6v0b, Rps3a, Itm2c, Dnaaf9, Use1, Akap17a, Cct2, Thtpa, Laptm4b, Park7, Acly, Cbln1, Kcna2, Zwint, Mrps5, Paqr6, Slc12a2, Ppm1b, Nisch, Lamp1, Tsc22d1,
Map2k5, Slc2a1, Emc10, Sncg, Luc7l2, Acadvl, Rmnd5a, Id2, Gja1, Anapc2, Bex3, Hnrnpm, Slc30a9, Prrt1, Psat1, Cic, Rpl23, Sparc, Pfdn2, Plekhb2, Ndufs2, Rfc1, Ccni, Sert1, Dapk1,
Mag, Btf3, Atp1b1, Cyp51, Hmga2, Nrbp2, Mxd4, Glul, Ehd1, Slc25a4, Rab6a, Fbxl5, Dusp2, Nell1, Nsmf, Csrp1, Ywhag, Rps17, Ybx3, Tardbp, Ewsr1, Rock2, S100b, Smap2, Mob4,
Os9, Numa1, Sh3gl2, Kank1, Glod5, Ndufb7, Nnat, Ip6k1, Timp4, Fermt2, Cops6, Septin2, Il16, Prkar1a, Nlgn2, Fabp7, Sdcbp, Ttyh1, Nudt3, Vim, Vps4a, Cnn3, Abca2, Akap8l, Calm3,
Ednrb, Smpd1, Igfbp5, Cox7b, Gsta2, Degs1, Evi2a, Inpp5a, Ldhb, Aqp4, Ptpn11, Stmn1, Washc2c, Hadhb, Epn2, Cltc, Anapc11, Spag9, Fez1, Rpl32, Rps6, Cand1, Zfp219, Synj1, Cldn11,
Wsb2, Slc38a2, Uba2, LOC690109, Ybx1, Aff4, Tgoln2, Ywhah, Rpl6, Septin4, Ptgds, Zfp638, Habp4, Bnip3l, Pecr, Gprc5b, Slc6a18, Reln, Cnp, Atp5f1c, Nptxr, Plp1, Pnp, Slpi, Rps20,
Oxr1, Tppp3, Tspan3, Tpt1, Abcb6, Kat2b, Hpcal1, Scoc, Plcg1, Scp2, Enpp2, Tmed10, Sirt2, Mapk14, Rgs8, Ppp2cb, Hmgcs1, Tle2, Chd7, Pan3, Banf1, Ank2, Clta, Son, Atp5f1a,
Hspa8, Srsf5, Eef1g, Vdac3, Samm50, Hsd17b12, Agt, Neurod1, Gabbr1, Itih3, Mif, Phpt1, Sparcl1, Zfp36l2, Nedd4, Vdac2, Fth1, Pld2, Inhbe, Uqcrh, Bpnt1, Setd3, Trak2, Chmp5, Nptn,
Ogt, Tcp1, Aldoc, Plekhb1, Acss2, Nme1, Nrbp1, Spop, Pts, Bach1, Abcf2, Ppm1f, Dennd5a, C17h6orf62-ps1, Adora3, Selenom, Impact, Mbp, Ppp2ca, Rnf130, Rab5a, Dync1i2, Gpr37l1, Pkp4, Kcnt1,
Canx, Alas1, Bcas1, Sncb, Slc6a1, Rai14, Ppp4r3a, Cadps2, Snw1, Acta2, Rack1, Ywhae, Ubqln1, Yars1, Map1b, LOC685548, Smad5, Ccdc47, Cdc50a, Rapgef4, Hipk1, Mpnd, Calb1, Eif3h, Dstn,
Ncdn, Thada, Prdx1, Hmgb1, Btbd2, Prelid1, Atp5mf, Prph, Acsl3, Ran, Fhl1, Mobp, Pon2, Wscd1, Lrp1, Rpl10, Rbm39, Btbd3, Gpm6b
